Gene list: Pax6 Cre-Rblox Lox Retinas GSE90961 1
Species: Mus musculus
Database: Enrichr library RNAseq Automatic GEO Signatures Mouse
Study: GSE90961
Set type: genes differentially expressed between conditions of a GEO RNA-seq study

Up-regulated or higher (250):
Mtus2, Zfp641, Tef, Trp53inp2, Prom1, Gpr158, F3, Galnt10, Ntng2, Adcy5, Bhlhe23, Ggn, Bbs7, Apcdd1, Septin4, Epas1, Snhg11, Camk2a, Wfs1, Nacc2, Fryl, Iffo1, Slc25a22, Rhpn1, Abca8a,
Fignl2, Mst1r, Cdh9, Plekhd1, Per3, Tecpr1, Syt3, Cadps, Slc35d3, Ccdc157, Madd, Lin28a, Podn, GM10719, Erich5, Kcnj9, Kcnip2, Clu, Plcd3, Abcg4, Nefh, Atp6v1g2, Gabbr2, Hpcal4, Gabrr3,
Rnf152, Epha10, Slc16a9, Rxfp3, Speg, Ptprb, Mapre3, Gcnt4, Rgs8, Scd3, Gpr153, Tmem200b, Sphkap, Disp2, Cdkl1, Ablim1, 4930465K10Rik, Lhx4, Wdtc1, Slc24a3, Igf2, Ankrd23, Pde4a, Camkk1, Dnah8,
Dusp7, Tph2, Epha7, Lman1l, Elfn2, Scn7a, Rph3a, Mgarp, Ace, Stac2, Cyp4f14, Traf3, Grik1, Eml1, Slc25a42, Gjd2, Lynx1, Hspa12a, Slc6a7, Nos3, Gm15446, Slc4a8, Catsper4, Ift70b, Prex2,
Nrgn, Radil, Dcdc2a, Ca10, Iqsec1, Adra2a, Lca5, RP23-202K1.1, Olfm4, Col22a1, Adamtsl2, Fgf1, Sulf1, Drc2, Ficd, Tmem215, Card10, Trafd1, Vat1l, Mpp2, Syt13, Slc6a12, Lnx2, Ca5b, Gpld1,
Tdrd9, Thrsp, Nipal3, Zfp593os, Mtarc1, Gucy2g, Gba2, Esr1, Stat5a, Faim2, Myo5b, Daglb, Pcp2, Cr2, Ctxnd1, Glul, Ercc2, GM21738, Rgs6, Grm6, Galnt18, Vwc2l, Pdxk, Hid1, Ndrg4,
Col4a4, Thsd7b, Fgf10, Lamc3, Scap, Syt10, Sv2a, Tle6, Celf3, Agtrap, Tmcc3, Paqr7, Lrrc66, Kifc2, Ap2m1-ps, Pitpnm1, Vsx2, Kcnj10, Nr3c1, Itga9, Cldn12, Ca3, Susd4, Kcnh6, Crb2,
Acot11, Kcnh2, Dbp, A930017M01Rik, Klhl38, S1pr1, Sfxn5, Pde6b, Sytl2, Coro6, Clic5, Plcd1, Aqp4, Dmtn, Klf9, Mtmr7, Scd1, Folh1, St6galnac4, Slc16a6, Jph2, Gm20605, Cry2, Trpc7, Itga3,
Dennd6b, Ubap1l, Slc16a1, Crim1, Tafa4, Dync1i1, Slc8a3, Spock2, Spon1, Chst2, Sntg1, Sema3e, Chi3l1, Creb3l2, Cpne6, Slc23a2, Cpt1a, A430033K04Rik, Dnm1, Teddm2, Sox6, Trnp1, Slc16a8, Plekho2, Mlc1,
Rtn4rl1, Paqr9, Rgs22, Hfm1, Slc12a5, Cmbl, Bhlhe41, Ttyh2, Gpr179, Jakmip1, Prkce, Wnt9b, Adra1d, Pnma8a, Tlcd4, Flcn, Brf1, Sirt4, Pacsin1, Mok, Drd5, Camta2, Ptprm, Kiss1r, Nphp4

Down-regulated or lower (250):
Lbp, Draxin, Mdk, Slc49a3, Rps6, Anxa2, Cd24a, Adk, Pa2g4, Mgst1, C1qbp, Kmt5a, Rpl36, Erh, Pxdc1, Gar1, Fam162a, Pabpc4l, Npm1, Noa1, Cldn1, Rps5, Necab3, Slc7a11, Cyp4f15,
Gsto1, Pycr1, Stk33, Mt1, Plp2, Bche, Lmo3, Ifitm2, Rps19, Lin28b, Il20rb, Eef1b2, Ghr, Nudt5, Tagln2, Lilrb4a, Rpl18a, Rack1, Dact1, Plppr1, Carnmt1, Shmt1, Neurog2, Rps15a, Aldh1a2,
Impa2, Mroh2a, Mt2, Aard, Eya2, Hmga2, 1700003F12Rik, Eva1a, Rps23, Bnip3, Rps20, Dcx, Dnajc2, Mrpl23, Galnt15, H4c17, Lix1, Clec5a, Rps11, Kcnn4, Dsg2, Tsen15, Cilp, Gm10275, Sfxn1,
Hhip, Igfbp2, Mab21l2, Tubb2b, Ppp1r14b, Pnoc, A730049H05Rik, Bid, Rab17, Gabrd, Jpt2, Tmeff1, Rapsn, Rps27rt, Rpl37rt, Smoc2, Rpl17, Coxfa4l2, Gatm, Cenpa, Kcnk2, Septin10, Rims1, Mtap, Eef1g,
Mnd1, Atp6v0d2, Dio3, GM20390, Gnai3, Rpl15, Rps28, Cmtm8, Ppp1r3d, Rpl31, Ccnb1, Rpl30, Rdh5, Glipr2, Tgfbi, Eya1, Naa10, Stc2, Rpl5, Lta4h, Spon2, Gipr, Umps, Itm2a, Pabpc1,
H2-Ab1, Ptgr1, Lhx9, Fbln1, Tesc, Rbm3, Dtx4, Cnot9, Rps26, Rpl39, Sycp2, Gm10240, Spink2, Mif, Sox2, Msc, Arhgdia, Vax1, Klhl14, Gm13370, Csrp3, Rps13, Tpt1, Gldn, Carhsp1,
Banf1, Gmds, Mfap4, Tmt1a3, Rpl3, Med21, Heyl, Rab3b, Igf2bp1, Nkain1, Edaradd, Csrp2, Ppic, Galk1, Rpl39-ps1, Rps24, Pdlim4, Hspd1, Rpsa, Gm266, Has2, Tmem229a, Rpl6, Sinhcaf, Gm15500,
Ctxn1, Slc10a4, Rpl14, Hjurp, Emilin2, Acat2, Tnfaip8, F13a1, Pkp1, Ube2c, Tgfb3, Gstm1, Rpl23, 4921536K21Rik, 1110032F04Rik, Optc, Cip2a, Dlgap5, Gm9794, Cdc20, Stmn4, Parpbp, Rpl28, Slc25a39, Slc13a4,
Tpt1-ps3, Jpt1, Vcan, Nelfe, Gypc, Foxg1, Rpl23a, Mapk11, Suclg2, Cmtm3, Pdlim3, Rps4x, Phgdh, Slc35f2, Slc30a10, Hcrtr2, Cdc25c, Rplp2, Gpnmb, Rad54b, Necab2, Mylk2, Sdc1, Rplp0, Wif1,
Fscn1, Rps8, Nnat, Sstr2, Rbms1, Eef1a1, Hnrnpab, Clec12a, Glrx3, Xrcc5, Akr1c13, Pacc1, Marcksl1, Rpl38, Fezf1, Hes5, Spp1, Rpl32, Eif5a, Rpl36a, Prorp, Rps3a1, Zfp422, Cyp26c1, Rps12-ps3
